Silenced gene: FOXL3
Species: Homo sapiens
Database: CM4AI KOLF21J CRISPRi Gene Perturbation Atlas, Harmonizome

Up-regulated genes (227):
PCDHA11, MSX2, GJB1, PLEKHG3, GAS6, PACSIN3, ATG2B, ALG10B, SLC30A2, SIGLEC9, APOBEC3A, ADRB3, CALHM5, GPR149, CEACAM20, COX4I2, SOAT2, CCK, OR1L8, PCDHB12, PIWIL1, OR2B6, FGFBP2, R3HCC1, CHAD,
SPHKAP, MYC, CCDC78, SH3KBP1, SPINK14, HBZ, NRBP2, NBAS, MOS, CLEC14A, CD177, BGLAP, OPRL1, RTL9, IMMP2L, RLN3, DHDDS, TSSK1B, MYMK, MGP, NLRP14, DBX2, OR4D2, ACTL6A, CCDC38,
NUGGC, MUSK, PROM2, UTS2B, IL5, OR10AG1, TLR2, TMEM225B, DRGX, RBPJ, PDE1B, TMEM235, SMIM38, ENTHD1, FPR2, RGPD3, RPA4, DPF2, PRSS41, ECEL1, ANXA13, RNF32, B3GAT2, FHL5, PAX7,
ARMC7, CPSF7, ASIC3, STYXL2, PLB1, POPDC2, CCL27, GRAP, PADI3, GOSR1, ZNF337, KPNB1, COXFA4L3, KCNJ9, S100A2, RHOC, ANGPTL6, GJA3, LPP, MOG, CATSPERZ, IYD, PNLIPRP1, PAX5, ETF1,
RAD9A, GIPC1, ITGB7, CLRN3, IFITM5, GPAT2, GPRC6A, SYK, APOL6, LYNX1, KLHL41, WNT7B, IGFL2, SPATA32, GPR83, GLT6D1, ZNF506, CXCL13, GPR6, DMRTB1, NPFF, ZC3H11D, SPMAP2, CD86, C19orf84,
RANBP10, PRG2, ANO9, PRDM8, IFIT1B, WDFY3, BTG4, RGCC, TMEM168, KCND2, IMPG1, NANOS2, TUBB8B, TSC22D2, HTRA4, GTF3C6, CYP2C19, C1QL2, TSHZ1, ATP1B4, GEMIN4, LCN1, STARD7, PDP1, GNRHR,
TJP1, SPIC, SPDYE6, RGS22, NTM, CEP295NL, GBP6, GRAPL, MAP3K7CL, LOC124905976, GSTT2, TMDD1, EVPLL, HHLA2, KPNA7, EMILIN1, CCDC200, NPR3, SLC12A3, TTR, NXPE1, RUMY1, RTL10, EMP1, NPAS4,
SLC6A4, RIMBP2, CD33, CISH, CD5, RIGI, SSTR1, IL33, SPATA16, THEM5, ZNF460, AVPR1A, KIAA1755, OR6J1, SNAI2, FUT3, DLST, GZMM, LMTK3, BEX1, OXER1, HES5, PAGE4, CDKN2B, TESK1,
CTSF, CASKIN2, LRRC32, GNA15, WFDC5, LDB3, ALYREF, CRTAM, NPLOC4, ANKRD30B, P2RY6, MEGF9, NUTM2B, PCDHGC4, BEST3, THAP11, PDHA1, DLX4, ANKS4B, AIPL1, DLX2, LCN12, EFNB2, ONECUT1, RAET1G,
RSU1, MYLK2
